Myelinating Oligodendrocyte-Enriched Genes In Mouse Cortex PMID25186741
Mus musculus, Enrichr library HDSigDB Mouse 2021

Study: PMID:25186741
Set type: gene signatures collected for Huntington's disease research
Resource: https://www.hdinhd.org/

Genes (36):
Acy3, Adap1, Apod, Arsg, Aspa, Carns1, Cdc42ep2, Cenpb, Cldn11, Cryab, Efhd1, Gjb1, Gsn, Hapln2, Hcn2, Inf2, Insc, Itgb4, Kif5a, Mal, Mbp, Mog, Ndrg1, Nol3, Opalin,
Pdlim2, Plaat3, Plekhb1, Ppp1r14a, Prr18, Rftn1, Slc45a3, Slco3a1, Tbc1d9b, Tppp3, Trak2
